CPC018 SKB 24H-vorinostat-10.0
Homo sapiens, Enrichr library LINCS L1000 Chem Pert

Set type: genes differentially expressed after treatment with a drug or compound
Resource: https://clue.io/

Up-regulated or higher (145):
- ACAT2 (acetyl-CoA acetyltransferase 2)
- INPP1 (inositol polyphosphate-1-phosphatase)
- ABCA5 (ATP binding cassette subfamily A member 5)
- ABCD1 (ATP binding cassette subfamily D member 1)
- IQGAP1 (IQ motif containing GTPase activating protein 1)
- MIF (macrophage migration inhibitory factor)
- DRG1 (developmentally regulated GTP binding protein 1)
- CYB5R4 (cytochrome b5 reductase 4)
- GSDME (gasdermin E)
- AHCYL2 (adenosylhomocysteinase like 2)
- GOLGA1 (golgin A1)
- GINS3 (GINS complex subunit 3)
- MINDY1 (MINDY lysine 48 deubiquitinase 1)
- WASHC3 (WASH complex subunit 3)
- DKK3 (dickkopf Wnt signaling pathway inhibitor 3)
- ASS1 (argininosuccinate synthase 1)
- ALDH7A1 (aldehyde dehydrogenase 7 family member A1)
- BHMT2 (betaine--homocysteine S-methyltransferase 2)
- C14orf93 (chromosome 14 open reading frame 93)
- ADD3 (adducin 3)
- MTF2 (metal response element binding transcription factor 2)
- BAP1 (BRCA1 associated deubiquitinase 1)
- HSPH1 (heat shock protein family H (Hsp110) member 1)
- ADCY9 (adenylate cyclase 9)
- DR1 (down-regulator of transcription 1)
- AHCY (adenosylhomocysteinase)
- TMEM97 (transmembrane protein 97)
- EHD4 (EH domain containing 4)
- TRAK2 (trafficking kinesin protein 2)
- COL1A1 (collagen type I alpha 1 chain)
- AMZ2 (archaelysin family metallopeptidase 2)
- CD79A (CD79a molecule)
- ARHGAP28 (Rho GTPase activating protein 28)
- FLJ11292
- ELK1 (ETS transcription factor ELK1)
- DAG1 (dystroglycan 1)
- AKAP13 (A-kinase anchoring protein 13)
- ANXA9 (annexin A9)
- TEDC2 (tubulin epsilon and delta complex 2)
- SEPTIN6 (septin 6)
- AKAP1 (A-kinase anchoring protein 1)
- CAT (catalase)
- ADAMTS8 (ADAM metallopeptidase with thrombospondin type 1 motif 8)
- LPAR2 (lysophosphatidic acid receptor 2)
- DDO (D-aspartate oxidase)
- RETREG2 (reticulophagy regulator family member 2)
- CDC14B (cell division cycle 14B)
- CA12 (carbonic anhydrase 12)
- GNAS (GNAS complex locus)
- DDX17 (DEAD-box helicase 17)
- CMAS (cytidine monophosphate N-acetylneuraminic acid synthetase)
- KNOP1 (lysine rich nucleolar protein 1)
- ITGB2 (integrin subunit beta 2)
- BBIP1 (BBSome interacting protein 1)
- ARL4C (ARF like GTPase 4C)
- DCTN5 (dynactin subunit 5)
- CYB5R1 (cytochrome b5 reductase 1)
- ATP6V0A2 (ATPase H+ transporting V0 subunit a2)
- MELK (maternal embryonic leucine zipper kinase)
- AMT (aminomethyltransferase)
- ATXN1 (ataxin 1)
- SLC35F6 (solute carrier family 35 member F6)
- DPT (dermatopontin)
- C9ORF38
- PTK2B (protein tyrosine kinase 2 beta)
- MTERF3 (mitochondrial transcription termination factor 3)
- COPE (coat protein complex I subunit epsilon)
- TEK (TEK receptor tyrosine kinase)
- NUP188 (nucleoporin 188)
- C2orf72 (chromosome 2 open reading frame 72)
- CANT1 (calcium activated nucleotidase 1)
- ZNF586 (zinc finger protein 586)
- NOTCH1 (notch receptor 1)
- AGPAT1 (1-acylglycerol-3-phosphate O-acyltransferase 1)
- CA9 (carbonic anhydrase 9)
- LAMA3 (laminin subunit alpha 3)
- HDGFL3 (HDGF like 3)
- RIPOR1 (RHO family interacting cell polarization regulator 1)
- CARMIL1 (capping protein regulator and myosin 1 linker 1)
- ATP5PF (ATP synthase peripheral stalk subunit F6)
- C6orf120 (chromosome 6 open reading frame 120)
- ENPP1 (ectonucleotide pyrophosphatase/phosphodiesterase 1)
- EPS8L1 (EPS8 signaling adaptor L1)
- WIPI1 (WD repeat domain, phosphoinositide interacting 1)
- KLF3 (KLF transcription factor 3)
- CYP21A2 (cytochrome P450 family 21 subfamily A member 2)
- CPNE3 (copine 3)
- AKAP10 (A-kinase anchoring protein 10)
- CTSS (cathepsin S)
- PNP (purine nucleoside phosphorylase)
- OPCML (opioid binding protein/cell adhesion molecule like)
- CD1B (CD1b molecule)
- ITGA8 (integrin subunit alpha 8)
- GHR (growth hormone receptor)
- ATP2B1 (ATPase plasma membrane Ca2+ transporting 1)
- CTNNA1 (catenin alpha 1)
- ALMS1 (ALMS1 centrosome and basal body associated protein)
- DPY19L2P2 (DPY19L2 pseudogene 2)
- CMPK1 (cytidine/uridine monophosphate kinase 1)
- CDC25A (cell division cycle 25A)
- KEAP1 (kelch like ECH associated protein 1)
- KIT (KIT proto-oncogene, receptor tyrosine kinase)
- IGHM (immunoglobulin heavy constant mu)
- PRKACB (protein kinase cAMP-activated catalytic subunit beta)
- HLA-DRA (major histocompatibility complex, class II, DR alpha)
- ITPR2 (inositol 1,4,5-trisphosphate receptor type 2)
- GNAQ (G protein subunit alpha q)
- FBXO24 (F-box protein 24)
- ATIC (5-aminoimidazole-4-carboxamide ribonucleotide formyltransferase/IMP cyclohydrolase)
- HMOX2 (heme oxygenase 2)
- HMGXB4 (HMG-box containing 4)
- IPO13 (importin 13)
- NAXD (NAD(P)HX dehydratase)
- FSHB (follicle stimulating hormone subunit beta)
- HNRNPL (heterogeneous nuclear ribonucleoprotein L)
- CCL18 (C-C motif chemokine ligand 18)
- DNAJB12 (DnaJ heat shock protein family (Hsp40) member B12)
- FLAD1 (flavin adenine dinucleotide synthetase 1)
- ITGA2B (integrin subunit alpha 2b)
- DYNLL1 (dynein light chain LC8-type 1)
- DNPH1 (2'-deoxynucleoside 5'-phosphate N-hydrolase 1)
- ATP5MG (ATP synthase membrane subunit g)
- GRIN1 (glutamate ionotropic receptor NMDA type subunit 1)
- APMAP (adipocyte plasma membrane associated protein)
- AKAP9 (A-kinase anchoring protein 9)
- SKIC2 (SKI2 subunit of superkiller complex)
- C1QB (complement C1q B chain)
- CENPN (centromere protein N)
- EIF1AX (eukaryotic translation initiation factor 1A X-linked)
- BNC2 (basonuclin zinc finger protein 2)
- PLXND1 (plexin D1)
- KLK8 (kallikrein related peptidase 8)
- PRKACA (protein kinase cAMP-activated catalytic subunit alpha)
- ACOT9 (acyl-CoA thioesterase 9)
- TMEM230 (transmembrane protein 230)
- DLK2 (delta like non-canonical Notch ligand 2)
- ELAVL4 (ELAV like RNA binding protein 4)
- LHFPL6 (LHFPL tetraspan subfamily member 6)
- BMP15 (bone morphogenetic protein 15)
- PPP2R5D (protein phosphatase 2 regulatory subunit B'delta)
- CRY2 (cryptochrome circadian regulator 2)
- CERS4 (ceramide synthase 4)
- ACVR1B (activin A receptor type 1B)
- EXTL1 (exostosin like glycosyltransferase 1)
- BCL7B (BAF chromatin remodeling complex subunit BCL7B)

Down-regulated or lower (183):
GATA1, PPAN, HEMK1, ADSL, DUSP4, ATP6V1C1, ARHGAP25, PREPL, MEAK7, ASAP3, OAZ2, CEP76, NRG1, IL1A, HAX1, PDE4DIP, EIF4A1, KIF5C, MNAT1, C3, APRT, JPT2, ARHGEF3, CRTC1, ASGR1,
KDM4A, SHB, BLCAP, CDH6, PKLR, CCDC91, REG1CP, PLXNA1, KDELR3, PPFIBP2, IER3IP1, ATP2A3, KRT16, ATP8A1, ARHGAP33, CD247, LINC01565, IL22RA1, PHC1, CYTH1, HBS1L, KXD1, CTDP1, HDAC6, RNMT,
CAMK2G, AAMDC, PLSCR2, NRXN2, NPHS2, EPHB1, NTRK2, AKT3, TCF12, NPHS1, LOC100134713, PYCR3, CFLAR, NTS, UTP25, NOSIP, ARL3, TESK1, EIF4G1, PRPF40A, BAD, ALG12, BHLHE40, SIGLEC8, DNAJC6,
SLC19A4P, PRRC2C, IGFALS, CCND1, POLD4, NCKAP1, BMP4, BICD2, EPRS1, IFNGR1, IFNA14, GAPDH, SPICE1, CDC14A, APEH, COIL, VIPAS39, PPIA, ADD3, ASB9, LSM5, AIMP2, RFX5, BCKDK, LINC03124,
AVIL, NUP98, DICER1, NUCB2, ACVR1, MVB12B, HSPA13, DYNC2LI1, ZNHIT6, ATG4A, HUS1, PPP1R7, SLC13A4, RPL18, CHRNG, PRMT2IP, CD52, IGFBP1, RITA1, TUBB6, CCDC81, DCAF8, ISG20, KLK2, TM2D3,
NPHP4, HSD17B11, ENTREP3, TIMP3, KIR2DL2, CD24, PPP4C, TCF3, ATF4, EIF3M, ESR1, POLR2E, HADH, CAD, NRIP1, NUP133, CHRNA6, ATRX, BTBD3, NR3C1, PTGER3, SH3BP5, RFC2, TIMM17B, LPCAT4,
TOP2A, ALX3, WSB1, ALMS1, MAGOHB, HLA-DMA, GNAT1, ANK2, CAV2, C2CD2, ZNF79, IFT122, NAV2, LILRA2, HBB, KDM6A, PTGDR, CDC45, KNL1, BPHL, FRMPD4, RUVBL1, TOR1AIP1, COL1A2, ATP8B2,
PPP1CA, MPP3, CTSE, AASDHPPT, BCR, PIGV, SMARCD2, PANK4
